Gene set: Htt-N171-82Q Changed Genes In Rat Striatal Neurons GSE1918
Species: Homo sapiens
Database: Enrichr library HDSigDB Human 2021
Study: GSE1918
Set type: gene signatures collected for Huntington's disease research
Resource: https://www.hdinhd.org/

Genes (454):
PVALB, ARHGEF9, LIMCH1, BBLN, SC5D, CCN2, TMEM176A, SCD, BZW2, PREPL, SUV39H1, CDK5RAP2, NFIB, RBP1, HTRA1, PDPK1, SMARCA4, PTMA, WDFY1, GNG7, CCNI, PLAT, PLAGL1, MTFP1, SPARC,
FNDC3B, PRDX6, IGSF1, RAB14, MYO5B, ATP1B1, GLMN, NOL3, KMT2E, STMN4, ITPR1, H2AC19, ZNF292, BCR, SV2A, HOPX, NOS1AP, OXCT1, DOCK9, NEDD4, SYNJ1, GRIA3, SF3B1, NFAT5, SPTBN1,
CPXM1, LIX1L, VGF, GOSR1, SST, SLC1A1, RAMP2, RAPH1, KCNIP2, ARID4A, OPCML, STMN1, PDZRN3, ABCG1, YWHAH, U2SURP, ASNS, NRSN1, IVNS1ABP, SRPK2, ANTKMT, NR4A3, PELI1, SPOCK2, SCN3B,
TPBG, NUBP2, IGFBP2, EXOC7, HTR2C, PDE2A, PRR13, GPR155, KCND3, CNR1, GAS7, BRINP1, CDC42SE2, GRP, DHX36, PPP3CA, ZNF462, CAMK2A, WIPF3, FAM20C, BASP1, DRD1, CADPS, ALDH1A1, MATK,
ENC1, ASPH, GOT1, MYO5A, SV2B, IQSEC1, FMC1, ANXA5, NRXN1, CNKSR2, NPR2, SSTR1, IFITM3, LYNX1, QKI, PGBD5, ATP2A2, GAD1, SLC12A5, NECAB2, RYR2, CAMK2G, PDPN, LAMB1, EPHA4,
MYH10, ANK3, PTPN5, USP2, ZNF106, MSRB1, GNAO1, CXXC5, CDK19, PRKCE, ASIC2, CDKN1A, CAMKV, ATP2B1, DCLK1, VSNL1, CRTAC1, HERC1, RAB3B, RBFOX3, GDA, NFIX, TTR, TMBIM1, INSIG1,
C1S, RAB15, FRMD8P1, NTNG1, GLCCI1, DUSP6, RGS2, NEU2, INPP4B, PDZD11, F3, MBP, TMEM176B, CD9, NPTX1, PLCXD3, H2AC4, GLRA2, LHFPL2, LZTS1, S100A13, GPATCH8, CADPS2, HIP1, NRBP2,
CORT, GDF10, CCNC, S100A10, FOXP1, EIF5, GRM3, NEGR1, DLGAP1, RASD1, ENO2, NXPH1, SORCS3, DDRGK1, TRIB2, PTPRD, PLCL1, TCAP, HRH3, GPR6, PRKCB, PRSS23, GSK3B, INA, ALCAM,
LINGO1, CDH13, NCALD, CALB1, CCNB1, OLFM1, KCND2, KCNA1, OLFM3, MAT2B, AKAP5, PDLIM7, RELN, PRKAR2B, PTRHD1, TSPAN5, SYTL2, REEP6, FAM114A1, GUCY1A1, PMEPA1, PYGM, A2M, AATF, C1QTNF4,
MKLN1, HMOX1, TMEFF1, SEPTIN9, SCN3A, CAMKMT, DDN, ACY1, AMIGO2, ACAT1, OAF, SLC16A1, NTM, CBARP, NSF, GJB2, PNOC, VEPH1, CRYM, LYNX1-SLURP2, PPP1R1B, KCNC2, SYNDIG1, SLC22A3, SEPTIN6,
SLC24A3, GATAD1, NNAT, DDX6, YPEL4, CKMT1B, AGO2, TRPC3, APP, PLXNC1, CARTPT, ACTN2, CD200, MMD, PAPSS2, VPS37A, CAMK2B, AKAP7, MEF2C, RTN4RL1, ATXN7L3B, CKMT1A, DPM1, ACKR3, ACTR2,
TRIO, MYT1L, HSPA1A, SNCA, KLHL13, FRMD8, PCP4L1, ANXA1, MAGI3, IGF1, TRPC4, GABRA5, SLCO1C1, PMP22, MGLL, VLDLR, METRN, PIP4K2A, RASL11B, VIM, NEXN, SON, MSANTD3-TMEFF1, S100A4, CYP51A1,
NGEF, PDE4B, ATRNL1, PDPK2P, SIPA1L1, LMO7, EIF2B5, GRIA2, VEZF1, DPY19L1, COL4A1, BAMBI, GAS6, NTRK2, ZFP91, DYRK1A, FMC1-LUC7L2, TIMP1, SYNPR, SLC38A3, SERPING1, GUCY1B1, CDH22, ARPP21, HS3ST1,
NRXN3, ATP2B2, NES, SLA, HSPA1B, PLK2, ZRANB2, STK3, THRA, TIMM10B, NRGN, MTHFD1L, PMVK, PATJ, SGK1, SLC25A22, IGFBP7, PACSIN1, LAPTM4B, CDH2, SH3KBP1, SLC13A3, HS3ST2, DUSP1, SYN2,
LRP10, NELL1, PDE10A, LNX1, ETS2, SLC39A10, TCTA, LPL, SFXN5, CPEB1, NSG2, MEIS2, TMOD2, SORCS2, KCNC1, LRATD1, PCP4, CEBPD, FAM174C, RAPGEF5, APBA2, SCN1A, BAIAP2, CKS2, GPR88,
TTC7B, PGM2L1, CHN1, COX16, NMT1, KRAS, RGS4, PCDHA13, CLDN11, SEMA6D, LGALS1, TNFRSF1A, NUDT4, PENK, SLC24A2, MAOB, PAPOLA, LMO4, TLE2, TCF4, GADD45A, TNIK, GAD2, PTHLH, EFHD1,
KCNS3, CACNB2, IFITM1, COX6A2, NEFL, DESI2, ELMOD1, YIPF4, CELF4, HSPB1, SEC13, MAPK10, PLCB1, CERK, DDAH1, KCNJ4, CRACDL, PPM1L, STK32C, SCN7A, FNDC1, RCAN2, CDO1, H2AC18, PITPNM2,
EGR1, SKI, SLC7A3, FHL2, SERPINI1, CPLX1, CITED2, RASD2, TMEM178A, H2AC8, IFITM2, APOBEC1, ADARB1, SIN3B, DGKZ, NFYC, PAXBP1, SPHKAP, CD47, CP, LINGO2, NFIA, GPNMB, NQO1, NPY,
SRSF9, CDS1, RASGRF1, NR3C2
